Organism: Homo sapiens
Source: Harmonizome dataset Tahoe Therapeutics Tahoe 100M Perturbation Atlas
Set type: drug perturbation
Association: gene-drug perturbation associations by differential expression of gene following drug perturbation
Measurement: gene expression by RNA-seq

Increased expression (100):
NKD1, HSP90AA1, TOP2A, DSPP, NPM1, MKI67, ENO1, HSP90AB1, ITPR2, CENPF, DNAJC5, HUWE1, SRRM2, MYH9, SET, EIF5, SFPQ, HNRNPA2B1, HNRNPA1, EEF2, WWOX, EZR, SYT1, CALM2, ASPM,
HNRNPU, FLNA, KPNA4, FAT1, PCM1, SMC1A, ADGRL2, RPL3, EIF3A, SPTBN1, ACTN1, RPS12, CAPRIN1, H1-4, SNTB1, HNRNPM, SPTAN1, APLP2, MSN, PCDH9, TXNIP, CSNK1A1, CEMIP, PRELID2, DST,
IGFBP3, VIM, RAD51B, TNS3, CD44, PDE4D, MYH10, ROBO1, CBFB, NUCKS1, HNRNPDL, TPM3, DDX3X, HSPA8, CTNNB1, CEP112, RPS3A, UBC, UGGT2, EHBP1, SYNE2, IMMP2L, AXIN2, H1-2, SYNCRIP,
AATF, CKAP2, CTSB, CCNL1, ITGA6, LOC102724023, FHIT, H1-5, CKAP5, ROCK2, KTN1, YAP1, EXOC4, DIAPH2, HDGF, SUPT16H, PA2G4, PPP1R15A, EIF4B, FN1, EGFR, HNRNPR, XRCC6, PRPF8, SLC2A1

Decreased expression (100):
- RPL35A (ribosomal protein L35a)
- RPLP1 (ribosomal protein lateral stalk subunit P1)
- SLC2A3 (solute carrier family 2 member 3)
- MORF4L2 (mortality factor 4 like 2)
- SLC5A3 (solute carrier family 5 member 3)
- ROBO2 (roundabout guidance receptor 2)
- DCBLD2 (discoidin, CUB and LCCL domain containing 2)
- PERP (p53 apoptosis effector related to PMP22)
- HSPA5 (heat shock protein family A (Hsp70) member 5)
- RPS24 (ribosomal protein S24)
- ANKRD10 (ankyrin repeat domain 10)
- AHNAK (AHNAK nucleoprotein)
- SEC31A (SEC31 homolog A, COPII component)
- MGAT5 (alpha-1,6-mannosylglycoprotein 6-beta-N-acetylglucosaminyltransferase)
- HMGA1 (high mobility group AT-hook 1)
- ANXA2 (annexin A2)
- ETNK1 (ethanolamine kinase 1)
- ZMYND8 (zinc finger MYND-type containing 8)
- MED13 (mediator complex subunit 13)
- TMSB10 (thymosin beta 10)
- GLG1 (golgi glycoprotein 1)
- PHLDA1 (pleckstrin homology like domain family A member 1)
- LDHA (lactate dehydrogenase A)
- ESYT2 (extended synaptotagmin 2)
- DDX17 (DEAD-box helicase 17)
- BIRC6 (baculoviral IAP repeat containing 6)
- GOLGA4 (golgin A4)
- P4HB (prolyl 4-hydroxylase subunit beta)
- EEPD1 (endonuclease/exonuclease/phosphatase family domain containing 1)
- SCD (stearoyl-CoA desaturase)
- USP34 (ubiquitin specific peptidase 34)
- RPS19 (ribosomal protein S19)
- GBE1 (1,4-alpha-glucan branching enzyme 1)
- COPB2 (coat protein complex I subunit beta 2)
- MON2 (MON2 regulator of endosome-to-Golgi trafficking)
- TPT1 (tumor protein, translationally-controlled 1)
- MRPS6 (mitochondrial ribosomal protein S6)
- PIBF1 (progesterone immunomodulatory binding factor 1)
- RPL27A (ribosomal protein L27a)
- ARFGEF2 (ARF guanine nucleotide exchange factor 2)
- RTN3 (reticulon 3)
- GNB1 (G protein subunit beta 1)
- SLC38A1 (solute carrier family 38 member 1)
- HM13 (histocompatibility minor 13)
- NUFIP2 (nuclear FMR1 interacting protein 2)
- MAML2 (mastermind like transcriptional coactivator 2)
- NF1 (neurofibromin 1)
- HDAC4 (histone deacetylase 4)
- COPB1 (coat protein complex I subunit beta 1)
- RAB1A (RAB1A, member RAS oncogene family)
- SLC25A36 (solute carrier family 25 member 36)
- LOC112694756 (uncharaterized LOC112694756)
- RBM39 (RNA binding motif protein 39)
- EIF1 (eukaryotic translation initiation factor 1)
- GFPT1 (glutamine--fructose-6-phosphate transaminase 1)
- ANO1 (anoctamin 1)
- BACE2 (beta-secretase 2)
- AP3B1 (adaptor related protein complex 3 subunit beta 1)
- RPL34 (ribosomal protein L34)
- CANX (calnexin)
- COG5 (component of oligomeric golgi complex 5)
- N4BP2L2 (NEDD4 binding protein 2 like 2)
- RPS13 (ribosomal protein S13)
- ERO1A (endoplasmic reticulum oxidoreductase 1 alpha)
- TAS2R14 (taste 2 receptor member 14)
- DNAJC3 (DnaJ heat shock protein family (Hsp40) member C3)
- SDC4 (syndecan 4)
- HSP90B1 (heat shock protein 90 beta family member 1)
- PTPRN2 (protein tyrosine phosphatase receptor type N2)
- IARS1 (isoleucyl-tRNA synthetase 1)
- GARS1 (glycyl-tRNA synthetase 1)
- PRAG1 (PEAK1 related, kinase-activating pseudokinase 1)
- KRT8 (keratin 8)
- HSPD1 (heat shock protein family D (Hsp60) member 1)
- GNAS (GNAS complex locus)
- FNIP1 (folliculin interacting protein 1)
- HDLBP (high density lipoprotein binding protein)
- TBC1D8 (TBC1 domain family member 8)
- TMEM41B (transmembrane protein 41B)
- LRCH3 (leucine rich repeats and calponin homology domain containing 3)
- AGAP1 (ArfGAP with GTPase domain, ankyrin repeat and PH domain 1)
- RPL39 (ribosomal protein L39)
- EPB41 (erythrocyte membrane protein band 4.1)
- ERRFI1 (ERBB receptor feedback inhibitor 1)
- KLF5 (KLF transcription factor 5)
- RPL26 (ribosomal protein L26)
- COPA (coat protein complex I subunit alpha)
- PAN3 (poly(A) specific ribonuclease subunit PAN3)
- SETD5 (SET domain containing 5)
- NKTR (natural killer cell triggering receptor)
- RPS20 (ribosomal protein S20)
- CCND1 (cyclin D1)
- AOPEP (aminopeptidase O (putative))
- POLR2A (RNA polymerase II subunit A)
- PIK3C2A (phosphatidylinositol-4-phosphate 3-kinase catalytic subunit type 2 alpha)
- ZCCHC7 (zinc finger CCHC-type containing 7)
- NDRG1 (N-myc downstream regulated 1)
- TMEM123 (transmembrane protein 123)
- WDFY2 (WD repeat and FYVE domain containing 2)
- JMJD1C (jumonji domain containing 1C)

Gene set: Pyridoxine (hydrochloride)_SW480
Pyridoxine (hydrochloride) perturbation in SW480 cell line (Tahoe Therapeutics)
